Recognition ivs hbb sites potential, PMC4496796 (Table1)
Homo sapiens, Enrichr library Table Mining of CRISPR Studies

Study: PMC4496796
Set type: hits from tables of published CRISPR screens

Genes (11):
- TPRG1 (tumor protein p63 regulated 1)
- ATXN10 (ataxin 10)
- EHF (ETS homologous factor)
- CCDC178 (coiled-coil domain containing 178)
- HHAT (hedgehog acyltransferase)
- CDC7 (cell division cycle 7)
- NTRK2 (neurotrophic receptor tyrosine kinase 2)
- HBB (hemoglobin subunit beta)
- CNTNAP2 (contactin associated protein 2)
- RNF216 (ring finger protein 216)
- CIMIP6 (ciliary microtubule inner protein 6)
